# GSE151090 0 V 3 VERTEPORFIN HUMAN

Organism: Homo sapiens
Source: Enrichr library RummaGEO DrugPerturbations 2025
Set type: genes differentially expressed after treatment with a drug or compound
Resource: https://rummageo.com/

Up-regulated or higher (352):
AATF, ABCF1, ABL2, ACYP2, ADNP2, ADRM1, AK9, AKAP14, AKT1S1, ALKBH1, AMHR2, ANKRD10, ANXA5, ARID4B, ARIH2, ARMCX1, ARMCX3, ASB15, ATP5MK, ATP6V0B, ATP6V0E1, ATP6V1B2, ATP6V1E1, ATP6V1F, BAG1,
BAG3, BAZ1A, BCAR3, BCL11B, BCL2L2-PABPN1, BCL7B, BOD1, BRD4, BTN3A3, BYSL, C1QTNF5, C3orf38, C6orf136, CAMTA1, CATSPERG, CCDC116, CCNDBP1, CCNK, CCNL1, CCNT2, CCSER2, CCT4, CCT6A, CDYL, CERS1,
CHMP1A, CHRNA3, CHST8, CHTOP, CLK3, CNBP, CNOT4, COA6, COLEC11, COPS2, COX19, CPEB4, CPT1B, CRCP, CRTC2, CRYAB, CTAG1B, CWC25, CYB5R4, CYLD, CYSTM1, CYTH1, CYTH2, DAZAP2, DCP1A,
DDX5, DDX56, DERL3, DMWD, DNAJA2, DNAJC2, DNAJC7, DNTTIP2, DPH3, DUSP5, EAF1, ECSIT, EGFL7, EIF1B, EIF2A, EIF3A, EIF3G, ELOC, EMC6, EMID1, ETF1, FAM117A, FAM133B, FASTKD5, FRG2,
FRS2, FTL, FUT3, FXR1, GABARAPL2, GABPB1, GAST, GDNF, GET3, GGA2, GKAP1, GLRX3, GLYAT, GMNN, GNG5, GSPT1, GSR, GTPBP4, GZF1, H2AC19, HBEGF, HDAC2, HINFP, HMGA1, HNRNPDL,
HNRNPH3, HSF2, HSP90AA1, HSP90AB1, HSPA4, HSPB8, HSPD1, HSPH1, IKZF5, IL17C, IL6R, ILF3, ILRUN, ING1, INTS6, IP6K1, IQCB1, IST1, KANSL1, KBTBD13, KCMF1, KHDC4, KIF13A, KLF11, KLHL24,
LAMTOR3, LAMTOR5, LARP1B, LARP4, LDAF1, LMOD2, LRRC37B, LRRFIP2, MACO1, MAFA, MAFF, MAFG, MED10, MED30, MOB2, MRM3, MRNIP, MRPS24, MTMR3, MTPN, MUL1, NAA50, NGDN, NHLRC4, NIFK,
NKX6-2, NLRP9, NMT1, NOP53, NPEPPS, NPPC, NRBP1, NSMCE2, NSUN5, NUFIP1, NXF1, OAZ1, OSER1, OTUD1, OTUD7B, OVGP1, PCBP1, PCF11, PCGF1, PDRG1, PDXDC1, PFDN2, PHF24, PHLPP1, PI4K2A,
PIGA, PISD, PITHD1, PLEKHB2, PLEKHO1, PNO1, PNRC2, POLR1D, POMP, PPP1R10, PPP1R15A, PPP2R2A, PPP6C, PRR18, PSMC6, PSMD11, PSMD12, PUF60, PYY, RAB18, RAB7A, RABGGTB, RAD23A, RANGRF, RBM12,
RBM15, RBM19, RBM25, RBM34, RBM39, RBM7, REPIN1, RHEB, RIOK3, RLF, RNASEK, RNF138, RNF149, RNF6, RPL34, RPL35A, RPL9, RPS29, RPUSD1, RRAGC, RSL1D1, RSRC2, SAP18, SBDS, SBK3,
SBNO1, SCAF8, SEC61B, SELENOH, SF1, SF3B4, SFMBT1, SFSWAP, SHLD3, SIRT1, SLC25A21, SLC25A33, SLC25A38, SLC3A2, SLC4A1AP, SLC5A5, SLC6A8, SLC8A2, SLC9C1, SLC9C2, SLU7, SMCR8, SMG1, SMIM26, SNIP1,
SOWAHD, SPART, SPSB3, SREK1IP1, ST13, STX16, STX3, SUPT4H1, SUPT7L, SUPV3L1, TAF8, TARDBP, TAX1BP1, TBC1D10B, TBC1D15, TBC1D22B, TBX21, TCERG1, TENT2, TFB2M, TFEB, THAP1, TLK2, TLR9, TMBIM1,
TMEM11, TMEM217, TMEM269, TMEM60, TP53BP2, TPBGL, TRAF6, TTC4, TUT7, TVP23C-CDRT4, TXNL1, TXNL4B, UBAP1, UBB, UBC, UBE2D3, UBE2L3, UBQLN1, UBXN1, UQCC4, USH1G, VPS26C, VPS4B, WBP2, WBP4,
WDR20, WDR38, WDR45, WDR83OS, WIPF2, YAF2, YPEL5, YTHDF2, YY1AP1, ZAR1, ZBTB2, ZBTB43, ZC3H15, ZFP36, ZFYVE1, ZKSCAN5, ZMYM5, ZNF24, ZNF316, ZNF335, ZNF407, ZNF581, ZNF609, ZNF622, ZNF654,
ZNF655, ZSCAN5A

Down-regulated or lower (310):
ABCC10, ACLY, ACOX2, ACP2, ACY1, ADAM12, ADAM9, AGK, AGPAT4, AHNAK, ALAD, ALDH1L2, ALG1, ALPK1, ANKRD44, AP5S1, APEH, APLP2, APMAP, APOL6, APTX, ARMC1, ASH2L, ASNS, B4GAT1,
BABAM2, BIVM, BPHL, BPNT1, BRD3, BSCL2, C19orf18, C1QTNF6, C2CD5, C6orf89, CALHM3, CALM3, CAV1, CAV2, CBX5, CCAR1, CCNA2, CDCA2, CDCA3, CDK1, CDK5RAP2, CENPK, CFH, CHD1L, CHID1,
CIDEB, CKAP5, CLCC1, CLSPN, CNPY4, COL5A2, COL6A3, COPS7A, CRIP2, CYB561A3, DDR2, DDX19A, DECR1, DERA, DHFR, DMAC1, DNMT1, DOCK1, DOLK, DPH6, DROSHA, DTYMK, DYNC1I2, DZIP3, EEF2K,
EFHC1, ELP4, EMC1, ENDOD1, EPRS1, ERLIN1, ERP29, ETFB, EXD2, EXOC4, FAM120B, FAM234A, FAM234B, FANCD2, FANCF, FAT1, FBXO4, FIBP, FOXM1, FSTL1, GALNT10, GANAB, GLB1, GLT8D1, GPAA1,
GPR155, GTF2H5, GTSE1, GUSB, HADHB, HEG1, HEMK2, HFE, HGSNAT, HIBADH, HILPDA, HMCN1, HMMR, ID3, IFT56, IGFBP3, IGSF3, IL1RAP, IMMT, IQGAP3, ISLR, ITGA5, ITGB1, JKAMP, KANK1,
KBTBD6, KIF11, KIF20A, KIF22, KIF4A, KLHL12, KRABD1, KRABD2, LAMA4, LCLAT1, LGMN, LNPEP, LSM2, MAD2L1, MAGED1, MAGED2, MAGEH1, MAL2, MAN1B1, MCM4, MCM8, MECR, METTL25, MKI67, MKKS,
MMAB, MMS22L, MOV10, MRPL35, MTHFR, MTRES1, NAV1, NCAPG2, NCSTN, NDC80, NDUFS2, NEU3, NEURL1B, NIT2, NKTR, NNT, NREP, NRM, NSF, NUSAP1, OSGEP, OSGEPL1, P3H2, P4HA1, P4HA2,
PAGR1, PAPSS1, PARN, PARP3, PAX1, PBX1, PCDHGC5, PCNT, PCNX4, PCYOX1, PEX11B, PEX3, PGAP2, PGAP4, PHGDH, PI3, PIAS3, PIGG, PIGK, PIGM, PIGO, PIGS, PIGU, PLIN3, PLOD3,
POFUT1, POGLUT2, POLR1A, POMK, PON2, PPIC, PPIL2, PPT2, PRCP, PRKDC, PRMT7, PSAT1, PUDP, PXMP4, PYM1, RAB27A, RBM45, RDH11, RFC4, RFXANK, RIBC2, RIOX2, RMDN1, RNASEH2C, S100A13,
S100PBP, SAMHD1, SC5D, SCAI, SEC22A, SEC22C, SEC23A, SERINC3, SGCB, SHOC1, SKIC3, SLC16A1, SLC1A5, SLC25A15, SLC35A1, SLC35B4, SLC44A2, SLFN5, SLX4IP, SMAD9, SMC1A, SNRPN, SNX14, SP8, SPARC,
SPIN3, SPTAN1, SRI, STK38, STRADA, STT3A, SUV39H1, TAF15, TBC1D5, TBCK, TGFBI, TGOLN2, THBS1, THY1, TM9SF4, TMEM14B, TMEM175, TMEM231, TMEM237, TMEM267, TMEM39B, TMX3, TOP2A, TRAM1L1, TRIM59,
TROAP, TSEN15, TTC31, TTC5, TTC8, TUBE1, TUBGCP5, TXNRD3, TYMS, UBAP2L, UBE2C, UBR1, UBXN2B, UGGT1, USP13, UTRN, UXS1, UXT, VCL, VIPAS39, VPS16, VPS35L, VTI1B, WDR11, WDR7,
WDR91, ZC2HC1A, ZDHHC12, ZDHHC6, ZFHX4, ZNF30, ZNF572, ZNF578, ZNF599, ZNF662

Study: GSE151090
